Organism: Homo sapiens
Source: Enrichr library HDSigDB Human 2021
Set type: gene signatures collected for Huntington's disease research
Resource: https://www.hdinhd.org/

Genes (975):
RBAK, DNAJC10, IFT70A, IDUA, PLEK, TSACC, TXNRD3, ZNF512B, TEX9, FAM246B, ADCY10, SMYD4, LPAR4, KBTBD8, ATP11B, TRIM24, FLRT2, ARHGEF33, GRIK2, LCP1, ZFP90, INPP5D, BACE2, RECK, MICALL2,
CTBS, PRIMPOL, ZNF267, SCYL3, ITM2A, HPS3, MRNIP, FBN1, ZNF274, KICS2, VSTM5, CCDC9B, BTBD19, SLF1, IRF1, OMG, CYP4F11, NFE2L3, ALKBH3, CCDC112, CUTC, SLC35F2, KDM4D, TERB1, SLC25A47,
CSTF2, ZNF395, AP4E1, PWWP3A, TRMT13, ODF2L, ZSCAN12, BIN3, LTB4R2, ALPL, PAFAH2, CPNE1, TMEM18, GUCY2D, TIPIN, GTF2IRD2B, TRPV6, GPR137B, TRPV3, TBX22, ZSCAN18, ZNF35, PRCP, BIRC3, GTF2A2,
PIGL, IL17RD, ZFAND1, UVSSA, ZNF451, CEP63, ZFP82, NGRN, SLC16A10, NPAS3, CYP4F2, ACAD10, GLB1L, B3GALNT2, ABRA, BAHCC1, GPR12, PIGM, BBS2, SRSF11, NINL, DELE1, LDB3, PBLD, PKDREJ,
RBM26, WASHC3, AMMECR1, ADCY8, COL22A1, LCMT2, THUMPD2, CIRBP, NPY5R, STRADA, RAB40B, ARHGAP30, PKD1L3, TEK, DFFB, KDR, PIDD1, COL19A1, ZNF836, ZNF512, CYP3A5, SERPINB9, WDR73, ZNF124, ZMYND12,
CHRNA1, RHBDD1, BIN2, PAN2, SLC35A1, ILDR1, FCER2, PFN4, DDX59, TMEM186, MOCS1, PHF20L1, LRSAM1, FIGNL2, THNSL2, MAOA, EXOC1, SACK1F, HAMP, MKRN2, MYBPC2, MMS19, PNPLA1, NCAPH, LRIF1,
CNTN3, PPM1K, FBXO16, KLHDC8A, LACTB2, MANSC1, DTD2, TNIP2, SHC2, PNPLA3, TSSK4, LRRC61, CACNG6, PPCS, DIS3L2, HLCS, TMEM80, CYP4F3, SLC60A1, ZNF697, LRRC4C, HAUS5, OACYLP, LUC7L2, DCAF4,
LRRC39, HEYL, BARX2, NSL1, SPRY1, MCM2, ADH1C, ADRB3, LPAR6, DCST1, CATSPERG, FRAT1, PARD6G, CDHR3, DIPK2A, LGALS12, SCO1, EIF4EBP1, TTC22, TLK2, TM7SF3, STAG1, ADAMTS18, FUBP3, CTC1,
NUP210, RCOR3, EDAR, LRRC56, HELB, FUT2, AHR, TMEM86A, SLC9A8, TIMM44, TRIT1, INTS6L, ZNF841, GAS2, FBXO8, ADH1A, NRAP, LAMA4, OSCP1, RNF207, GPR146, CCNYL2, CSPG4, PECR, TEX35,
GUF1, RXYLT1, PNN, MKS1, TK2, ZDHHC15, ZNF670, MBTPS1, DDX60, TIA1, DENND2C, ZNF143, TMEM209, MYT1, PLAG1, CDPF1, SLC6A6, ZKSCAN5, SP140, MEF2C, CCDC62, SERINC4, EVPL, PITRM1, TRUB1,
CDKN2AIP, C1QTNF3, BLOC1S5, ZNF557, SP2, SLC37A1, CD180, RPGR, MAK, BLOC1S6, GLDN, FN3K, NAGLU, SLC30A6, GTPBP10, TOR3A, PSMF1, AP4B1, DCAF8, SETD4, HERC6, USP3, HVCN1, YY2, ITK,
FGF9, SRSF5, GALC, NWD2, NKX3-1, FAM246A, TEX26, FEM1A, ING5, LY6G6F, SLC35F4, MBIP, TCTN1, TUBGCP5, TLR3, DCLRE1A, ANKRD16, UBP1, RNF144A, GREB1L, LMOD3, RAD51AP1, CYP4F12, SACK1B, DNMBP,
ZNF250, GPR84, TACC3, TRPM4, ZNF45, NUP42, ZNF280C, NEK9, BRCA2, ZNF438, XKRX, GOLGA5, IRAK1, SLAMF9, NXPE4, LCA5, TBC1D7, ANKRD34C, DACT2, CEP72, NLRX1, ZFP28, UBA7, GSX1, GPR157,
BBS10, LRRC8D, SLC24A5, DCAF4L1, SLAMF1, ASB14, FGF23, RIBC1, SFXN4, HEATR6, B3GLCT, CEP70, ATP13A5, FBXO32, CNTLN, ZNF91, SLITRK1, SOX9, RBM11, CCR2, GPCPD1, EIF5, MYCT1, DMAC1, KCTD12,
RAB40AL, FBXO34, JPH1, ICE2, ZC3H6, ITGA8, DNAAF19, MCM8, ALG6, FAM149B1, CEP164, STX17, MAMSTR, SPATA24, ACCS, RFT1, TOP3A, CCL3L3, ANGEL2, FAM76B, EGF, SHPK, CCL18, MORN1, NECTIN4,
TCEANC, H6PD, HLX, SP100, ZBTB25, SLC22A15, SLC16A4, FRAT2, SEPHS1, ZNF107, GDPD3, MCAT, ADD3, CFAP263, TKFC, PM20D2, SCAI, TESK2, CCL15, PRPF39, RIPPLY2, TBL1XR1, FMNL3, ZGRF1, GSTZ1,
TNFRSF11A, MKX, STXBP2, EFCAB7, LAMA5, PRR36, METTL21A, CC2D1B, FBXL4, RIPK2, ABRAXAS1, SLC35D2, CCBE1, NPPC, SCPEP1, PALB2, VSIG10, CDH9, DCP1B, ACCSL, CCDC14, GHR, KLHL6, SLC38A4, GFM2,
MOCS3, TAP1, ULK4, SLC18B1, SPATA6, SDR42E1, IFT70B, ANO6, DDHD2, DYNLT2B, MACIR, BEND3, GAS2L3, SLC35B3, FZD10, TUBGCP3, PCSK5, ANKRD28, CPEB2, SAMSN1, CLDN20, MAP3K7, GGCX, FBXO5, LCK,
SLC27A5, SLCO1A2, HSCB, RAB36, KLHL23, ZKSCAN4, STX2, HEMK2, FAM13A, SACK1H, NT5DC1, CCDC177, KDM6A, LPL, RTN4IP1, PTGR2, FOXR2, RFX5, PIH1D2, NUDT18, BPHL, OXSM, FLRT3, MPPE1, MYH3,
NPHP3, SH2D3C, ARMCX5, MCM9, PABIR1, ERCC6L2, NSMAF, LTBP1, TRAPPC12, SGMS1-AS1, RAB40A, BRD8, OR10V1, CCL23, NAA40, SETDB2, GLYCTK, KIF15, CDC42EP3, BCHE, CLEC7A, NEMP2, LMO2, ECHS1, TMEM143,
EXO1, ZNF414, FCN1, LRRC18, ZNF518A, CHCHD5, LRRCC1, B9D1, SLC40A1, THTPA, ACSM3, ZNF174, CFAP184, NPRL3, ELAC1, RBM25, SLC35D4, CCDC87, KDM4C, MRPL16, OFD1, INTS2, UTY, MPLKIP, RUBCNL,
EXO5, FN3KRP, FAM135A, CALCRL, AMY1A, ANO4, KLHL10, HAUS1, ACSL1, PMS1, NTRK3, MIOS, PI4K2B, ATG4A, ZNF729, TRIM59, XRCC6, ELP4, MMUT, ZNF566, TMEM175, JRK, SPACA6, PIK3CG, FBXO36,
IL20RB, POLE, BRME1, EIF2A, ZNF136, GLI1, KIF7, SFT2D3, TOB1, TTC38, SLITRK2, ZNF3, ERFE, TMC8, CD34, CFAP74, TRDMT1, SUPV3L1, CYP2J2, ALDH9A1, ERCC4, NLN, CLCC1, CCNO, TNFSF10,
CCNYL1, MELK, PHF7, CPXM1, DTWD2, DPY19L1, ZRANB2, PTH2R, DGUOK, KXD1, SOX12, CLEC2D, XPC, PSTK, TAB1, ADCK2, PILRB, CCDC57, PDGFRB, XPA, SAPCD2, DMRTC1, LCA5L, B3GALT6, ZKSCAN2,
ABHD18, H1-0, MMS22L, LMCD1, GSTA1, INTU, LRFN5, CD274, TNFAIP2, COG2, NUP37, PSKH1, ZNF648, ZRANB3, ZCCHC4, SPATA7, ZNF286A, P2RY13, ALDH6A1, RASSF9, HUNK, OAS1, EXOC3L4, CAPN6, GTF2A1,
HS3ST1, RFC3, CD46, ZWILCH, ZNF558, MLH1, ZCCHC3, GTF2IRD2, CIMIP2B, CAND2, FZD6, TCHH, FCN2, GSTA2, CTF1, TBC1D10C, HAUS4, CCDC17, PXMP4, SLC13A5, CCDC191, WDR11, ZNF208, ASAP3, MAN2B2,
CCNQ, VMAC, OVOL1, RGP1, OVGP1, CWC22, MYADML2, GSTA5, OSGEPL1, ITGA4, ZNF99, MAPK7, ATP8B1, PTPN21, RTTN, NMNAT3, ENDOV, HS1BP3, DHX35, FLAD1, ATP9B, ULK3, TTC5, LACC1, SSPN,
MED12, MANEA, LAIR2, GSTA3, ZNF507, AMY1B, DMRTC1B, ECT2, SAT2, PIGW, MED23, STMP1, CDON, ABHD14B, SLC25A35, ANO10, CASP7, SNX18, RABL3, MX1, GASK1B, SLC67A2, CATIP, SP140L, ZNF112,
KDM4F, TMC6, PPP1R10, NIPAL2, CHRAC1, LUC7L3, CLN6, DHFR2, LIPT2, RRAS2, TFRC, ADAMTS15, POLQ, FOXS1, CLEC14A, NSUN6, WIPI1, KLF11, DCAF4L2, PARS2, WDHD1, CD276, ZNF764, APH1B, CNGA4,
TGDS, PEX2, RARS2, TMEM14A, CD19, DHFR, CERCAM, SLC30A10, FADD, LNX1, RHOBTB3, COL15A1, AP5B1, MSC, PTPN6, INHBE, ANGEL1, MCCC2, ZNF839, GK5, CREB5, MTRF1, RFESD, DDB2, ZMAT1,
PGAP6, RSAD1, DNAAF8, SERINC5, GUCY1A1, CXCL12, MALT1, DDIAS, AMY2B, NAPSA, CHAF1A, NEU3, PNISR, ID2, WDR5B, UFL1, IPO9, NANOS2, TGFBR2, NFATC3, AOX1, TMEM74B, SRPK3, ATR, AGBL5,
RTEL1, SLC15A3, MARVELD1, CCNYL3, VEGFC, ARL15, SFRP4, EXOSC8, QTGAL, TLCD5, TLR9, TRIM68, CX3CR1, QSOX2, ARGLU1, ZNF606, UCP3, KIRREL3, CUL7, PRPF31, GANC, CCL3, ZNF2, BLM, MX2,
ZNF286B, PPFIA4, FAM228B, THSD1, ZNF436, SNHG11, SLC30A1, PDK1, MTTP, ZNF202, RCCD1, ETFBKMT, APBB1IP, NUDT7, EDN1, ATAD2, CCNJ, PRRC1, ZBTB8A, ETS1, ABCB1, SLC16A5, TCTA, GRIK4, ZFAND4,
TTC39A, TYW3, CD33, H2BC11, NUDT16, ADAMTS16, PRC1, EHHADH, DUSP22, RPAP1, PPIP5K2, SLC22A5, FOXRED1, PRTG, ATAD5, NCAPD3, ZNF641, DCX, DNAJB3P, CCL3L1, COL9A1, NLRC4, PLEKHS1, NPY1R, MAP3K21,
ZBTB32, HHEX, ADAMTS3, SPDEF, SLC60A2, LENEP, ZNF317, RWDD3, RAB42, MMP11, SBSN, RNASEL, STX3, CTPS2, POLI, AGBL3, TGFB2, PUS10, GRIA4, TOX3, RAD52, TTC14, TRIM45, PLA2G4E, MTX3,
ELP6, KRCC1, PARN, DCAF17, AMACR, FAR2, ABCB4, MTF2, FBXW7, TMEM220, ALOX12, TMEM268, DPP4, BID, NEIL1, KDM4E, METTL27, MEX3B, SAMD3, TBCE, SLC26A4, RASGEF1B, TMEM81, KCTD18, HPGDS,
ZFP1, GFPT2, DSC2, HILPDA, ARL4A, POLM, HACE1, CTSO, ZKSCAN3, POLR3G, MZT2A, FNBP4, CDC40, SYTL2, MTBP, PRORP, MYH2, DUS4L, SEPTIN10, LAIR1, MZT2B, NECTIN3, APCDD1, ZNF496, PRKAB1,
RASL11B, AMY1C, CYP3A43, THOC1, GJD2, GBP5, AMY2A, FUT2BP, ZNF346, NOXO1, CD2AP, PLEKHO2, LTA4H, PARP16, GATD1, FANCL, LAGE3, CCDC90B, ICA1L, USP43, ACR, ADH1B, RAD51AP2, HMGXB4, JAG1,
CCDC142, CTNNAL1, SPATS1, IGHMBP2, CBR4, MTFMT, SEPHS2, FBXO17, ZDHHC24, NR2F1, ZNF878, B3GALT2, AMOTL2, ZNF879, FHL1, PTGER2, NABP1, VANGL2, AKIP1, HEMK1, RDH16, SIGLEC6, CCNA2, PXYLP1, FAM246C

Gene set: Cortex RNA M13 Module (Salmon) PMID26900923
Study: PMID:26900923
